Gene set: SLC25A37
Species: Homo sapiens
Database: Harmonizome dataset LINCS L1000 CMAP CRISPR Knockout Consensus Signatures
Description: solute carrier family 25 (mitochondrial iron transporter), member 37. SLC25A37 is a solute carrier localized in the mitochondrial inner membrane. It functions as an essential iron importer for the synthesis of mitochondrial heme and iron-sulfur clusters (summary by Chen et al., 2009 [PubMed 19805291]).[supplied by OMIM, Jan 2011] (NCBI Entrez Gene Database, 51312)
Link: https://ncbi.nlm.nih.gov/gene/51312
Set type: gene perturbation
Association: gene-gene associations by differential expression of gene A following perturbation of gene B
Measurement: gene expression by L1000 assay

Increased expression (250):
LTF S100A8 SLPI TACSTD2 S100A9 XIC CHI3L1 ANXA1 S100A12 CEACAM8 MMP8 TPD52L1 S100P DEFA4 ANXA3 GABRP KRT7 LCN2 CSRP3 MMP7 MS4A3 KRT14 SLC2A5 KRT5 CRISP3
CAMP TNFSF10 CSTA BPI QPCT ALOX5 FCN1 PRAME EMX2 ELANE PLCB1 MMP9 ANO10 ZDHHC6 PDE8B ABLIM1 MPO MET TFRC SLC6A14 GPM6B CXCL1 CXCL8 YPEL5 CXADR
PRTN3 CD9 SERPINA1 GRIA2 GYG1 ACTN1 RASGRP1 SLC5A6 ABHD5 ARHGEF3 EGR1 TCN1 PLK2 SLC14A1 PERP PLBD1 ZIC1 FPR1 MGAM PLAAT1 HP FGF13 GALNT3 DHRS2 FXYD3
ATF3 SVIL SCGB2A1 H2AC8 LEF1 CHI3L2 F5 BCL2A1 VEGFA NAMPT PPM1H IPO13 CD59 PLIN2 CDH3 NOX4 MSMB KLF9 MNDA MECOM PPP1R15A C5AR1 PTPRG GADD45A SLC24A3
ASAP2 PTK2 TNFRSF12A INHBA IARS1 TSC22D1 ARG1 PLSCR1 CFB MPPED2 BPGM STOM KANK1 PGLYRP1 DNAJB9 MAFF KRT23 ADD3 EMP1 RGCC KRT19 CSRP2 MKKS PI3 TCEAL2
SEMA3C VAMP8 SLC26A2 CUX1 BTG3 TARP CD52 HOMER1 H2AC6 ARPP21 CYP4B1 DYNC1I1 FABP7 FLRT3 DLG1 SALL1 NEBL SNCA SLC1A3 RAB23 GNAS MICAL2 NFE2 PLAUR ISG20
SMYD2 CCL20 KPNA4 CD55 JAG1 ZNF395 SH3YL1 UBASH3A TSPYL5 LTA4H ESR1 ENC1 PILRB IFI44L TBC1D31 SCGB2A2 PROM1 GPNMB IL1RN ORM1 PEA15 RIPK2 CYP1B1 S100A2 MCTP1
FABP5 DNMT3A KRT17 BCAT1 MGP SLC31A1 FHIT HSPA1A ABITRAM SAT1 IRS2 VLDLR SORL1 BMP7 ACP1 FOXO1 ITGAM ZNF165 NMD3 CLDN1 KRT15 WAC GNAQ MAGEA4 ABCG2
COX7A2L SERPINB8 H1-2 BASP1 PPL CNTN1 MGAT4A FAM107A ADAM10 TFPI2 SLC2A3 RAD23B PHF11 SAMD4A PTP4A1 FOXG1 MEIS2 MNAT1 APMAP TNFAIP3 TRAF3IP2 GFAP RHOB SORBS1 MYL12B
BEX1 TRPS1 B3GALNT1 MAPK6 CHST2 PDGFC PLOD2 DEPTOR CTSH TGFA FRMD4B TMEM230 HBEGF CYP24A1 EPCAM WFDC2 MREG HMGA1 POU4F1 PMP2 AMDHD2 WASF1 DUS4L GALNT7 TRIM29

Decreased expression (250):
EIF1AY KDM5D RPS4Y1 CASP2 TFF3 CEACAM5 AKR7A2 CXCL14 AKR7A3 EPHB2 DDX3Y ENPP2 LGALS4 PLA2G2A SELENOP HNRNPL JCHAIN GPX2 FSTL1 ATP8B1 CHEK2 ANXA6 DNASE1L3 VCAM1 UGT2B17
AGTR1 LSM5 PTPRN2 PDGFD COL3A1 USP9Y PBX3 CCL21 NID2 FGFR3 CLCA1 CXCL12 PCK1 NES GREM1 CEACAM7 ARHGEF40 FCGBP LGALS1 DEGS1 SEPTIN10 ATP10B THY1 AKR1B10 LPCAT1
FABP1 UGT2B15 FRZB FOXF1 SYNGR3 COMP BAD COL5A1 DCXR CRIP1 PCOLCE SPON2 MAB21L2 MXRA8 CDH17 TFF1 PDGFRA COL6A1 SPINK1 OLFM1 SFTPC TMEM176B MAP7 HDAC1 ZNF160
COL14A1 EIF5A PRR11 NID1 EEF1A2 GPA33 SIRT3 DPYSL3 ADH1C MYH11 CGA PLAGL1 STT3A LRRC15 PIMREG TACC1 CDC20 TIMM17B FGFR1 TOX3 GAS1 COQ8A CPT1A FBXW12 GSTT1
C7 PMP22 MGLL NPIPB3 CISH ADCY9 CCNF A2M CYP2B6 RGS3 C4BPA IMPA2 RAMP3 CD99 RCAN2 CLEC3B ZBTB20 ZNF611 NVL HAUS2 CREB3L1 MUC2 JAG2 UBB SPINK5
PUF60 IGFBP5 CD209 CDKN1C QPRT ZNF721 ELN ACAT2 TMEM176A TPD52 NUTF2 RAB40B ALDOA PDE2A TXN PLXND1 RARRES2 SERPINE2 MCOLN1 CYP2A6 DAB2 MARCKS POLG2 CFTR PDLIM2
PDGFRL TTC39A GSTA1 TRPA1 CTNND1 TTTY15 RASIP1 SRPX HOXC6 SERPINF1 ENO3 SNX11 ATP5ME GRK5 CRISPLD2 JAM3 RBM26 CHP2 COL6A2 ECI2 AEBP1 JPT1 IVD DUSP7 CBX1
CD248 DDR2 CHST1 SNX7 CH25H NCAPD3 CPS1 LIMCH1 CIT SLIT2 NCOA2 SPARC GLB1L2 COL6A3 PLK1 PSMD11 SPINK2 ATP2A3 GSTM3 PDGFRB ISYNA1 RAPGEF5 COX8A HOXD1 RTN2
ZG16 SPINK4 MFAP4 CRYBG1 DLK1 ENG ACOT7 KLK12 WFDC1 LMNB2 PRR5L PRDX4 EVA1B ADD1 GLT8D2 PRPS2 CD93 SDC1 SREBF1 USH1C TFPI MBD1 RPA3 BHMT BICC1
ZNF217 SH2B2 KIAA0930 HELLS PEX2 PRKDC HMGB3 POLR1B RNASE1 CALCA PAPSS2 PCSK6 NR1I2 STAB1 PIGR NOX1 REG1B MCF2L SLC67A1 STK10 NPY1R ALCAM ANGPTL2 SLC12A2 COL9A3
